BRD-K76788397
Homo sapiens, Harmonizome dataset LINCS L1000 CMAP Chemical Perturbation Consensus Signatures

Set type: small molecule perturbation
Association: gene-small molecule associations by differential expression of gene following small molecule perturbation
Measurement: gene expression by L1000 assay

Increased expression (245):
LYPD3, PARN, PDS5B, RIT2, NKX3-1, SLC25A13, SV2B, CDH10, RFPL1S, METTL22, ACP3, TLE2, PPP4R3B, GABRG2, SH3GL2, CHN2, PGGHG, PLBD1, S100A12, KLRF1, ZNF37BP, ADAM22, BTBD8, ACTR3B, CA10,
CCDC92, SGCD, TMEM268, TMEM127, USP3, KIF5C, ADGRA3, CLDN4, TENM1, MAL, ZNF518A, DIRAS2, CRISPLD2, KLK3, KCNAB1, BACE2, KNOP1, MATN3, SH3TC1, SRPK2, MAP2K4, SPOCK1, AP1AR, LILRP2, KLHL23,
FCN1, FHIT, NXN, HES1, FOLH1B, S100P, SLC12A5, FZD7, MGMT, TRPC1, SPON2, SIN3B, PKP1, DTWD1, IL17A, CORIN, NAMPT, TASP1, HPS4, URB1, ORC5, SMAD7, CAMTA1, DGKB, PLEKHA5,
COL5A2, KLK2, NAA50, ZNF692, TRPC4, THPO, CEP290, RASA1, TPTE, SOHLH2, DYNC1I1, KYNU, SLC14A1, FOXF2, ABCC10, CSTA, CKAP4, OMD, RRP15, ZFP69B, SNAPC5, CD247, COL6A2, COCH, EML3,
KERA, PDE4D, IL1RN, PMM2, SSX1, LDLRAD4, MXRA8, DCAF17, BMP5, COL4A5, MAGEA1, EIF4E, CACNA1G, BLTP3B, CPLANE1, CUX2, SCO2, PYGO1, ZBTB10, ZNF280D, ARHGAP6, GPN1, HHIPL2, PDX1, COL4A1,
LOXL2, SKI, TAX1BP3, EFHD2, ZNF142, NID2, SCN1A, LILRA2, ZNF236, ULK2, SLC30A4, KIAA0408, APBA2, RBFOX1, KCTD15, STEAP1, CRTAM, PAK1IP1, NCKAP1, NCOA1, STOML1, GRM5, ZIC1, CAPRIN2, CSGALNACT1,
PTPRG, SLC49A3, PACSIN2, TPM1, ZNF804A, MNS1, LRRC15, SEMA3E, FZD5, PHF14, NUAK1, PCNX4, GRM1, TCF7L1, TNMD, NELL1, PPM1E, H2BC21, ITGB1, TAC1, CRY1, FGR, PDLIM5, OPLAH, CACNA1A,
PAPPA2, TOM1, MAGEA12, BASP1, BEAN1, TBC1D1, ZFYVE16, MAGEB1, ARB2A, METTL9, MAFB, ZNF287, ACOX3, GZMH, SNAP91, MOCOS, KAZALD1, FN1, RAP1GAP2, PHOX2A, SOX9, MAP4K3, COMP, MCF2, ECM2,
NOTCH3, SPOCK3, EIF3L, MANSC1, LILRA1, RPL23AP7, ARHGEF4, STK38L, CLIC3, MED27, RPS6KC1, NCBP3, IQSEC1, CDH18, CYRIA, ST8SIA5, NEIL1, RASAL2, RHBDF1, TMEM267, CD1D, TREM1, B3GALT2, BRINP1, PTPRD,
MAGEC1, PTGES, PRRX2, TNFRSF21, CD14, TAGLN, GABRA1, RAG2, SRD5A1, TMPRSS15, CHMP3, SRRD, SLC22A4, SYNGR1, INHBA, KAZN, MOK, CDA, SHISAL1, ELN

Decreased expression (238):
IL3RA, ZNF286A, C7, MED1, LRRC36, PEX2, ADH1B, USP14, STAP2, ABCA3, LYVE1, CFAP70, SUMO1, CLN8, CHD4, PCYOX1, KCNJ14, ZNF224, PIK3C2B, BLTP2, SIRT6, PRRC1, TAAR5, KCNJ5, PROS1,
MYB, RAB14, GPRIN2, CDK12, TSHZ2, GTF2H3, TBC1D2B, CTR9, MOGAT2, PDCD5, SCAMP2, RASGRP3, DNAH2, USP39, TASL, ADCYAP1R1, PRRG4, PTPN6, TAF1, GFI1, SLC67A1-AS, SERPINB13, DHX38, VEZT, PTGS1,
TBC1D8B, MAP1LC3C, LIMD1, NIPAL2, PHAF1, PDE6G, UBQLN4, JAM2, NOCT, LRRC37A3, IL1RAPL2, MAP4K1, ARL2BP, FMO4, TSPAN3, LAMP3, SFTPC, DNAI1, IL6R, MORN1, TUBA4B, OXTR, RHO, POLH, TSPY1,
GH2, PSG4, FRMD4A, KLHL29, DBH, IFIH1, CYB5B, CPSF6, IGSF9B, CMKLR1, SFTPD, MRAP, POU5F1B, ERN2, KIFC1, ST7L, ALPK1, PPP6R1, BRD7, DNAH6, FGF23, RASA4, DLST, TLR2, ZNF221,
ZNF665, SMCP, KCNK10, KMT2D, PSMC4, LHX6, UBXN7, UBE2H, POLG, ZFHX2, TBX10, PSMD3, TRPC2, OR1F1, LRRC41, TSHB, FUBP1, HRH2, AIFM1, RALGPS2, FDXR, SPTBN1, INE1, TNFRSF10D, CYP4F12,
TRIM25, DBF4B, GP1BA, SMARCA5, CWC25, ACACB, SYPL1, SREK1IP1, CDX1, CCDC30, SRSF4, CHST4, PLA2G2D, SUGP1, SCUBE3, GDF5, TUBA8, FAM153A, XRCC3, EXD3, TMED9, DOK4, NOS2, PLCXD1, HOXA3,
PTPN1, CCL22, NAA15, INHBC, OR3A3, RBBP4, SP100, USH1C, MYBPC3, DNASE1L3, MED6, SLC6A11, PPIG, TTPAL, B4GAT1, CETP, U2AF1, TUT1, TLX2, MEGF8, HSD3B2, STIP1, SSR3, ASH1L, IL19,
SDHB, IL17RA, STOM, SERPINB10, NFAT5, SLC17A5, DOK5, DDX3Y, DDB1, PPARA, TMEM212, SIGLEC8, PSG7, TCP10L, FLCN, SEC62, DNAJA4, ZNF44, HAND2-AS1, SNX19, SCD, RDH5, ACAT1, SEL1L3, DCAF7,
MAPK13, MAP4, PARD6A, RETSAT, AQP1, MXD3, HOXB6, RAB5C, TNRC6B, KPNA2, PTPN7, GBE1, FAM163A, RPS3, INPP5B, YWHAB, HOXB3, CRYGB, ZNF160, CNR2, PLPPR3, LMTK2, PPP2R3A, TAOK1, ZNF337,
FABP2, GINS4, IFNGR1, FLT3, LGALS9, ELP6, CCL2, AQP8, CHST5, CCDC71, C6, NASP, PSMD6
